Organism: Homo sapiens
Source: Enrichr library LINCS L1000 Chem Pert
Set type: genes differentially expressed after treatment with a drug or compound
Resource: https://clue.io/

Up-regulated or higher (5):
NALF2, ACADL, FAM120A, MMP1, HTR3A

Down-regulated or lower (5):
- ATP8B2 (ATPase phospholipid transporting 8B2)
- INTS9 (integrator complex subunit 9)
- NCK1 (NCK adaptor protein 1)
- CTNNAL1 (catenin alpha like 1)
- NCR1 (natural cytotoxicity triggering receptor 1)

Gene set: CPC004 VCAP 24H-sildenafil citrate-10.0
